Gene list: L-692585
Species: Homo sapiens
Database: Enrichr library LINCS L1000 Chem Pert Consensus Sigs
Set type: genes differentially expressed after treatment with a drug or compound
Resource: https://maayanlab.cloud/sigcom-lincs/#/Download

Up-regulated or higher (247):
A2M, ABCC3, ACSF2, ACTA2, ADAMTS5, AFP, AGR2, AGT, AHSG, AKAP1, ALB, ALOX5, ALOX5AP, ANK2, ANKRD46, APOBEC3B, ARHGAP5, ARHGEF3, ARID1A, ARMCX6, ATP8A1, AZGP1, AZU1, BHLHE40, BPI,
BTBD2, CACNA1D, CAMKK2, CANT1, CCDC86, CCL20, CCL4, CCN3, CCNA2, CCNF, CD74, CDC20, CDC25B, CDC42EP3, CEACAM1, CEACAM8, CHAC1, CHD7, CHN1, CHPT1, CHST2, CLEC11A, COG2, COL1A2, COL4A3,
COL6A3, CORO1B, CPE, CRYBG1, CTNND1, CTSG, CTSZ, CX3CR1, CXCL14, CYFIP2, DDAH1, DEFB1, DEPTOR, DLD, DMD, DPM3, DPYD, DSP, DUSP22, EEF1AKMT3, EFHD2, ENC1, EXOSC4, FAM110B, FBP1,
FERMT1, FGA, FGB, FGG, GABRE, GABRP, GALNT6, GATM, GEM, GLS, GNA11, GNAS, GOLM1, GSDME, GSTM3, HES1, HHEX, HMG20B, HNMT, HNRNPA0, HOXB6, HOXB7, HPCAL1, IFI44L, IFIT1,
IGFBP5, IGFBP6, IGLL1, IGSF3, IL13RA2, IL17RB, IL33, INPP5A, IPO13, JAG1, JUND, KIF20A, KLK11, KLK2, KLK3, KRT15, LGALS3, LGR5, LIMCH1, LMNB1, LOXL1, LRP5, LRRC17, LUM, LY6E,
MAGEA12, MAGEA3, MAGEA6, MAPKAPK3, MET, MGP, MID1IP1, MMP7, MXI1, MXRA5, MYB, MYBPC1, NAV2, NAV3, NBEAL2, NDP, NDRG1, NDRG3, NELL2, NKX3-1, NMU, NR2F1, NREP, NTRK2, OLFM4,
OLFML3, ORAI3, OSBPL3, PAEP, PAK1, PAN2, PBX3, PCBP2, PCGF2, PCOLCE, PCP4, PDGFC, PDZRN3, PEG10, PER3, PFKM, PFN2, PGGHG, PLAC8, PLCB1, PNMA1, PPM1H, PRAME, PRKCA, PRPF19,
PRSS8, PTN, PTP4A2, PTP4A3, RAB5C, RGS3, RIMS3, RNF19B, RRP12, S100A6, S100A9, SAMSN1, SC5D, SELENOP, SERPINA1, SERTAD2, SF3A2, SFTPB, SLC12A8, SLC29A2, SLC39A4, SLC3A1, SLC75A1, SMAD1, SMARCC2,
SMS, SOCS1, SORBS2, SORD, SORL1, SOX4, SOX9, SRC, SSX1, STC1, STC2, STUB1, STX1A, SUB1, SYT11, TACC3, TACSTD2, TBL1X, TCF4, TFF1, TFF3, TGFB1, TIMM9, TLN1, TM4SF1,
TMC5, TMEM164, TMPRSS3, TMX4, TNC, TNFRSF11B, TNIP2, TPD52L1, TPX2, TRMT5, TSFM, TSPAN7, TYMS, TYW2, UBE2C, UXS1, VSNL1, ZBTB18, ZFP36L2, ZFPM2, ZNF395, ZNF580

Down-regulated or lower (243):
GAS6, ERBIN, TXNL1, PDE4DIP, GAS1, FN1, MT1G, GOLT1B, HSD11B1, DPYSL3, CCNL1, SLC27A6, ATF3, NUP85, ALDH2, UPK3B, SLC16A6, NKG7, SWAP70, APOC1, SLC7A11, COPA, PLK2, MT1F, PLP1,
FABP4, RBP1, PSIP1, L1CAM, MYH10, CYP4B1, CYB5A, SCD, GLCE, PRB4, COMP, EIF5A, MAP1LC3B, IQGAP1, PDZD2, TRAM1, TUBB2A, ZBTB38, RDX, TRAPPC2L, PHIP, PRB1, MICAL2, PLEKHJ1, AQP9,
SGK1, TNFAIP6, ISG20, NR4A1, PPOX, HTATIP2, MAN2A1, MMP9, ADGRG6, PCK1, MCAM, DDX21, E2F2, KLF6, PRPH, PDIA3, CD40, METRN, SPON1, TDP2, REXO2, KYNU, MGAT1, MANF, NPIPB3,
SPAG6, CASP2, STATH, SOX17, HYOU1, TPM2, EIF2S3, HIGD1A, PDK4, SLC31A2, NPR3, FOLR1, ADH1B, FXR1, TXNDC15, MT1HL1, ALDH1A1, MT1X, ADH1C, TPPP3, TMEM204, PSMB8, DSE, CYP1A1, RARRES1,
SNAI2, ACKR3, CARHSP1, CLIC4, SEL1L3, HSP90B1, MMP11, CCKBR, SIK1, ALDH3A1, TAP1, ADM, SSR3, RARRES2, TMEM41B, TRIM36, PRR4, ABCG2, ATP6V1D, FOS, OXA1L, COXFA4L2, IFI6, FXYD6, GSTO1,
FBLN2, PHACTR2, LMO3, CD36, HSPH1, CREBL2, HEXB, ANXA5, MUC2, CHL1, CRIP1, TSPAN13, MT1E, TMEM14B, MT1M, BMP6, IL18, AQP3, HMOX1, TSPAN1, PPP1R15A, SDF2L1, TAGLN, SERINC5, DNAJB1,
TPD52, VPS35, SLC39A8, RCN2, YME1L1, PRKAR2B, DYNLL1, CEP57, PSAP, DDX42, CTSS, DYNC1H1, MT1H, FABP5, INHBA, NNMT, TGFBI, CDKN1A, DAPK1, ZNF721, IL6R, CST1, CXCL5, DERL2, FOSB,
ETS1, CES3, PCK2, DNAJC6, NUTF2, VAMP8, MAGT1, ATP8B1, TNFAIP3, ABLIM1, DUSP1, CD59, DNAJC1, LITAF, SLC17A3, BZW2, THBS1, EDEM1, ZNF160, COL18A1, IFI27, MEIS1, ALDH1A3, SLC27A2, LXN,
RBM3, MBOAT7, RASSF2, TUBB6, NOL3, UGP2, ETFA, CYB561, SLC22A4, MCOLN1, SEMA6A, PSMC3, PANK2, FKBP11, STK10, CFH, SLC12A2, PTGS1, VBP1, ATP2B1, MAP7, STOM, CD163, SLC43A3, PKP2,
GTF2H3, FKBP5, GATA6, DDIT4, CXCL8, EMC3, PLA2G2A, ENPP1, CA4, HSPA5, SLC3A2, ELL2, HSPA6, NSG1, FNDC3B, F2RL1, MCL1, STT3A
